Gene list: Assesment Foxg1 Targets E13 GSE95833 1
Species: Mus musculus
Database: Enrichr library RNAseq Automatic GEO Signatures Mouse
Study: GSE95833
Set type: genes differentially expressed between conditions of a GEO RNA-seq study

Up-regulated or higher (250):
Abca5 Dcc Abcg5 Acaa1b Adamts5 Adamts1 Adcy2 Adgrb1 Adgrl3 Aifm3 Ajap1 Akap17b Akap6 Aldh4a1 Amt Apcdd1 Arfgef3 Arhgap28 Arl4a Arrb1 Atosa Atp9a Axin2 Blcap Bmf Bmp5
Bmp7 Ca10 Cacna1g Cacna2d2 Cacna2d3 Camk2d Carhsp1 Ccdc141 Ccdc157 Ccdc162 Ccdc3 Ccdc39 Ccdc40 Ccng1 Cdh7 Cep112 Cfap44 Cfap52 Cfap65 Cfap69 Cfap91 Chd5 Clxn Cntn3 Col16a1
Cpne2 Cspg5 Csrnp3 Ctsd Ctsf Cul9 Cxcr4 Cxxc5 Cyb561 Daam1 Dach2 Deup1 Dkk3 Dnaaf3 Dnah5 Dnah7b Dnai4 Drc1 Drc10 Drc3 Dscaml1 Dsp Dynlrb2 Eda2r Edil3
Epb41l4a Epha8 Ephb3 Eps8 Erbb4 Eya2 Fam163a Flnc Foxj1 Foxo3 Gdf5 Ggt5 Gpr88 Grm2 Hcn4 Hdac11 Hecw2 Heph Hexb Hrh3 Hrk Igsf21 Inka2 Iqcg Jag2
Kank1 Kcnb2 Kcnj3 Kcnj5 Kif27 Kit Klhdc8b Klhl13 Lama5 Lgr4 Lhx1 Lhx5 Lmx1a Lonrf2 Lratd2 Lrig3 Lrp1b Lrrc23 Lrriq1 Luzp2 Ly6h Mab21l1 Magi2 Mapkbp1 Ebf3
Mbnl2 Mcf2l Mgat4c Mgst1 Mitf Mlf1 Msx1 Mtus2 Mylk Nalcn Nalf1 Nanos1 Ndst4 Nhlh2 Nipal3 Nkd1 Nme5 Nova1 Npr3 Nr2f2 Nrp2 Nrxn1 Ntm Ntrk2 Odad4
Olfm1 Orai2 Osbpl3 Otx2 Pappa2 Paqr9 Parp8 Pbxip1 Pcdh11x Pcdh15 Pde1a Pdgfa Pdlim5 Pdzrn3 Peg3 Perp Plxdc2 Pnma8a Pnma8b Ppfibp2 Ppp2r2c Prox1 Ptch1 Ptpre Ptprn2
Ptprt Pygl Rab11fip2 Rbm47 Rbms1 Rbms3 Rcan2 Reln Rgmb Rspo2 Rspo3 Sardh Scn3a Scn3b Scube3 Sdk2 Selenop Sema6a Serpine2 Sertm1 Sesn2 Sgk1 Shisal1 Sik1 Slc17a8
Slc22a15 Slc24a2 Slc2a13 Slc4a3 Snhg11 Sorcs2 Spag6l Spag8 Spats2l Spef2 Spock2 Spsb1 Stom Sulf1 Sulf2 Synm Synpr Tbc1d9 Tekt1 Tex15 Thsd7b Tle1 Tmem132c Tmem163 Tmem200a
Tmx4 Tpbg Trhde Trp73 Trpm2 Trpm3 Tsnaxip1 Tspoap1 Unc5b Unc5c Vat1l Vldlr Wdr19 Wls Wnt2b Wnt3a Wnt5a Wnt7b Wnt9a Zfp503 Zfp9 Zic1 Zic2 Zic4

Down-regulated or lower (250):
H2bc11, Cdca7, H2bc6, Rprm, Anln, H2ac19, Gpc4, Spc24, H2ac8, H2bc18, Jade1, H2bc24, Cdca5, H1f1, Hmgn2, Lbr, Rpa2, H3c13, Cdca2, Spag5, Fanca, G2e3, Lcorl, Aif1l, H1f3,
Pou3f3, H2bc3, Ctps1, Rps10, Ipo5, H2ac6, Sox3, Ccna2, Neil3, Insig1, Selenoi, H2bc12, Rps2, Cep192, Mpped2, Neurod6, H4c1, Pold1, Ndc80, Rcl1, Top2a, Bcat1, Ckap2l, Gas1, Rcc1,
Cenpa, Fancd2, Ninl, Impdh2, Prr15, Knl1, Polq, Mms22l, Dct, Wnt7a, Ivns1abp, Ska1, H2ac12, Cenpe, Lrp4, Dhfr, Vars1, Adamts19, H3c15, Pbk, Bag2, Racgap1, H3c11, Kcnk10, Sall1,
Sfrp1, Diaph3, Mcm7, H3c2, H1f4, H3c3, Shmt2, Tacc3, Dna2, Sox1, Lancl3, Meis2, Mycn, Kif4, H2bc4, Dtymk, H2ac15, Cks2, Efnb1, Pkdcc, H4c4, Dctpp1, Birc5, Acss1, Litaf,
Cdca3, Sapcd2, H3c7, H2ac7, Ect2, Paics, Traip, Mn1, Rpa1, Tacc1, Prdx6, Slc25a5, Hs6st2, Suz12, Mcm5, Esco2, H3c8, Idi1, Ptpru, Tmem144, Baz2b, Syce2, E2f3, Cdc14a, H1f2,
Elovl6, Hspa9, H2ac11, H2bc8, Mcm4, Gmnn, Ncapg, Aspm, Tfap2c, Boc, H2ac4, Sgo1, Iqgap3, Nuf2, Dlgap5, Xrcc2, Fzd8, Cdca7l, H4c6, Tpx2, Rnd2, H1f5, Fignl1, Abracl, Gnl3,
H2bc7, Lpar1, H3c1, Pbx1, Tk1, Topbp1, Ipo7, Nsmce4a, Rfc3, Hmga1, Kif20a, Mthfd1, Mki67, Bub1b, Ccnd2, Adk, HIST1H2AP, Fzd2, Chek1, Psat1, Ung, Prc1, Cep55, H2ac13, H2bc22,
Scrn1, Dctd, Khdrbs3, H2az1, Fbxo5, Kntc1, Kif11, Cdk2, Fgfrl1, H2bc15, Baz1a, Nde1, Cenpi, Kif18a, Shc3, Nmral1, Mis18bp1, Tuba1c, Atad2, Mcm3, Umps, Tyms, Kif14, Phgdh, Fen1,
Rpsa, Rad54l, H3c10, H4c18, Prps1, 2810025M15Rik, Pclaf, Ccnb1, Kif23, H4c14, Stox2, Sox21, Id4, Parpbp, Cdc45, Rrm2, Spc25, Ran, Ercc6l, Prim1, Rplp0, Rnaseh2b, Foxm1, Dut, Kif2c,
H4c2, Nup37, H2bc9, Shisa2, Brca1, Ybx3, Pax6, Cdon, Ccne2, Megf10, Tfdp1, Cad, Dhrs4, Hmgb2, Pcna, Gm43517, Shmt1, Nr2e1, Cip2a, Ncapg2, Fhod3, Rhobtb3, Aurkb, Gas2l3, Lmo3
